Por Global supression mouse GSE2362 sample 1670
Mus musculus, Enrichr library Gene Perturbations from GEO

Study: GSE2362
Set type: genes differentially expressed after knockdown, knockout, mutation or overexpression of the named gene
Resource: http://www.ncbi.nlm.nih.gov/geo/

Up-regulated or higher (301):
Aadac, Abcb11, Abhd14b, Acaa2, Acat3, Acsl5, Acss2, Adh1, Adh4, Adi1, Adipor2, Afm, Agt, Agxt, Ahsg, Akr1a1, Akr1c14, Akr1c6, Akr1d1, Akr7a5, Alas2, Alb, Aldh1a1, Aldh1a7, Aldh1l1,
Aldh2, Aldh6a1, Aldh8a1, Ambp, Angptl3, Aox3, Apoc1, Apoe, Aqp8, Ass1, Atp5f1a, Atp5f1b, Atp5f1d, Atp5f1e, Atp5mc1, Atp5me, Atp5pd, AW112010, BC089597, Bkgd, C4bp, C8g, C9, Ca3, Cat,
Cbs, Cdo1, Cela1, Cers2, Ces1c, Ces1d, Ces1f, Ces2a, Ces2c, Ces2e, Ces3b, Clpx, Coq8a, Cox5a, Cox6a1, Cox6c, Coxfa4, Csad, Cth, Ctsb, Ctse, Cyb5a, Cyb5b, Cyb5r3, Cyc1,
Cyp1a2, Cyp26a1, Cyp2a12, Cyp2a5, Cyp2b10, Cyp2c23, Cyp2c29, Cyp2c37, Cyp2c50, Cyp2c54, Cyp2c70, Cyp2d10, Cyp2d26, Cyp2f2, Cyp3a11, Cyp3a25, Cyp4f14, Cyp4v3, Cyp7a1, Dbi, Dcxr, Dgat2, Dhcr24, Dhcr7, Dhrs3,
Crp, Ebp, Echdc3, Echs1, Eef1a1, Elovl3, Ephx1, Esd, Ethe1, F2, Fads1, Fah, Fasn, Fdps, Fdx1, Fga, Fgg, Fmo5, Fth1, Ftl1, Gabarapl1, Gamt, Gatd3a, Gc, Gcat,
Gclc, Rgs16, Ghr, Gm12481, Gm16374, Gm2a, Gm4076, Gm5526, Gm8225, Gnmt, Got2, Gpld1, Gsta1, Gsta2, Gsta3, Gsta4, Gstm1, Gstm2, Gstm3, Gstm6, Gstp1, Gstt1, Gstz1, Gulo, H2-K1,
H2-Q10, Haao, Hagh, Hamp, Hamp2, Hao1, Hba-a2, Hebp1, Herpud1, Hgfac, Hibadh, Higd1c, Hmgcs1, Hpd, Hsd11b1, Hsd3b3, Hsd3b5, Hsd3b6, Hsd3b7, Dap, Idh1, Idi1, Ifitm2, Ifitm3, Inmt,
Itm2b, Ivd, Keg1, Khk, Klf15, Kyat3, Leap2, Lect2, Lgals9, Lpin1, Lrp1, Gck, Gckr, Mdh1, Msmo1, Msra, Msrb1, Mup3, Mup7, Myl6, Nat8f1, Ndrg2, Ndufa1, Ndufa13, Ndufa3,
Nherf1, Nipsnap1, Nit2, Nqo2, Hrg, Nsdhl, Oaz1-ps, P4hb, Pah, Pcbd1, Pcsk6, Pecr, Pgrmc1, Pigr, Pipox, Pm20d1, Pon1, Ppia, Ppib, Prdx1, Prdx5, Prdx6, Proc, Prxl2b, Psen2,
Ptms, Ptprf, Pxmp2, Pygl, Pzp2, Qdpr, Qprt, Raet1a, Rarres2, Rdh7, Rgn, Rnaset2a, Rnf5, Rps2, Saa4, Sar1b, Saraf, Sds, Scd1, Sdc4, Sec14l2, Selenbp1, Sema4g, Serpina1a, Serpina1b,
Serpina1c, Serpina3m, Serpina6, Serpinc1, Serpind1, Serpinf2, Slc22a30, Slc27a5, Slc2a2, Slc38a3, Slc38a4, Slc47a1, Slco1a4, Acat2, Sord, Sqle, Sqor, Srebf1, Sult1a1, Tecr, Thrsp, Tkt, Tlcd2, Tle5, Tm7sf2,
Tmbim6, Tmem14c, Tmem176b, Tmem205, Tmt1a, Trf, Tsc22d3, Ttc36, Ttr, Tuba4a, Txn1, Ubc, Ugdh, Ugp2, Ugt1a10, Ugt2a3, Ugt2b1, Ugt2b34, Ugt2b5, Uox, Upb1, Upp2, Uqcr11, Uqcrc1, Uroc1,
Vtn

Down-regulated or lower (299):
Pabpc1, Mug3-ps, Eci2, G0s2, Eif1, Ero1a, Psma2, Hsd17b4, Pcx, Rps27rt, Mug1, Rab5if, Itih3, Hprt1, Ccs, Etfdh, Cyp17a1, Hgd, Hsdl2, 1200015M12Rik, Rab30, Abcg5, Tdo2, Rplp2, Acot1,
Fn1, Chchd10, Pcbp2, Ptma, Cpt2, Apoa1, Grpel1, Mpc1, Aadat, Apob, Etfb, Gdpd3, Ech1, Vdac2, Hyal1, Rps28, Aldh3a2, Atxn10, Lgals8, Mpc2, Insig2, Saa2, Apcs, Rpl38, Bbox1,
Ran, Gm10268, Hc, Vnn1, Tspan31, Serpina3n, Hbb-b1, Apoc3, C3, Abcd3, Atf5, Adtrp, Rab9, Eif4h, Azgp1, Chchd2l2, Rps29, Apom, Elovl5, Slc27a2, Mbl1, Rpl7, Rdh16, Cct6a, Gm10335,
Cyp2c68, Rps8, Hsd17b10, Apon, Lrg1, Por, Rpl28, Abcb4, Acsl1, Lcat, F5, Gjb2, Rps7, Plin2, Rps14, Gm10269, Hspa5, Rnf149, Mgll, Acadl, Fabp1, Creb3l3, Acaa1b, Srsf5, Gns,
Bckdhb, Actg1, Bnip3, Acot12, Rpl10a, Itih2, Gpcpd1, Cyp7b1, Ldha, Igf1, Eif4a1, Fau, Fabp2, Fbp1, Manf, 3930401B19Rik, Cyp8b1, Hadha, Plbd1, F12, Gas5, Rps4x, Ctsz, Hmgcl, Itih4,
Mat1a, Fgf1, Oat, Phlda1, Fgl1, Fh1, Slc25a13, Slc25a47, Cmbl, Mrpl17, Suclg1, Slc25a33, Acadm, Cct2, Samm50, Slc25a22, Ei24, Rpl7a, Bccip, Rbm3, Aldob, Mbl2, Rps3a1, Eef1g, Hsd17b11,
Tfr2, Copa, Tbrg1, Rpl13, Tmt1b, Neat1, Rpl23a, Lcn2, Psma5, Rps11, Ddt, Nnmt, Rpl5, Npm1, Gys2, Osgin1, Hsp90aa1, Pck1, Hectd1, Eci1, Rpl37rt, Hadhb, Aprt, Aass, Cpt1a,
Naca, Hpx, Rps6-ps4, MARC2, Rpl17-ps9, Timm23, Dbp, Serpina3k, Eef1b2, Rpl23, Psmc2, Hint1, Ahcy, Serping1, Rpl17-ps10, Igfbp1, Nudt7, Kng1, Apoh, Igfbp2, Cyp4a10, Ppa1, Rbp4, Cebpa, Clu,
Itih1, Chkb, Apoc4, E430024C06RIK, Ubb-ps, Ptpmt1, Tma7, Gm6402, Pnpla7, Tcp1, Slc25a20, Rcl1, Rpl36, C8b, Hmgcs2, Acad11, Rpl4, Rpl9, Mtarc1, Acadvl, Cyp2c39, Psmc3, Apoa4, Rps23, Rps9,
Rps15a, Rpl19, Hal, Vkorc1, Rpl6, Hspa8, Saa1, Rpl15, Rpl26, Hp, Acox1, Cbr1, Ehhadh, Lbp, Fcgrt, Orm1, Trp53inp2, Ahsa1, Copb1, Psmd12, Hspd1, St3gal5, Rack1, Ctsc, Sun2, Krt18,
Rps26, Rps18, Phyh, Rpl11, Ndufa6, Spp2, Rps5, Rps17, Hacl1, Mt1, Nnt, Glul, Oplah, Bdh1, Zfand6, Nr1i3, Mt2, Elovl2, Brap, Hspe1, Grn, Rabggtb, Crot, Retsat, Psmd6,
Rad51b, Rnase4, LOC630855, Ang, Eva1a, Mttp, Asl, Arg1, Slc25a3, Cyp4a14, Ndufb11, Gstt2, Hacd3, Eef2, Decr1, Apof, LOC100044627, Eif3i, Gm12191, Rps18-ps6, Rpl36a, Ephx2, Grhpr
